Set: GRPR knockdown 96h HT29
Species: Homo sapiens
Database: Enrichr library L1000 Kinase and GPCR Perturbations
Set type: genes differentially expressed after knockdown, knockout, mutation or overexpression of the named gene
Resource: https://clue.io/

Up-regulated or higher (300):
A2M, ABCB1, ABCD1, ABHD6, ACRV1, ADAM30, ADARB2, ADGRE3, AGER, AGTR2, ALAS1, ALG12, ALMS1, ALPI, ALPL, AP5Z1, ASIC1, ATIC, ATN1, BAD, BARX2, BICRAL, BIRC2, BLOC1S1, BMP8B,
BTG3, BZW2, CACNA1I, CACTIN, CAMK1D, CATSPERG, CCDC181, CCDC7, CD180, CDH7, CDK7, CEACAM3, CEACAM6, CEP131, CEP290, CFAP70, CFAP74, CIDEA, CIRSR, CLDN9, CNPPD1, CPSF6, CPVL, CRHBP, CROCC,
CRYBB3, CTAG2, CXCR1, CYP11B2, CYP27A1, DCAF15, DHRS7, DNAJB12, DNAJC4, DNM2, DOP1B, DPH5, DSCAM, DUSP9, DVL2, DYRK4, EEF1A1, EEF1G, EFR3B, EHMT1, ELK1, ELL, EMX1, EPB41L4A, EPHA1,
ERC2-IT1, ERG, ESS2, FABP3, FAM149B1, FAM89B, FARS2, FARSA, FBLN2, FBXW10B, FERRY3, FFAR3, FGF22, FOXE3, G6PC2, GDAP2, GDF11, GFER, GJD2, GK, GLP2R, GLRA2, GML, GNAT1, GNB1,
GNB1L, GNL2, GPR162, GPR3, GPR45, GRK1, GSK3A, GTF2F1, H2AC4, H3-3B, HES1, HHEX, HLA-DOB, HOXB5, HRG, HS3ST3B1, HSD17B7, HTN1, HTR1D, IBA57, IGHMBP2, ING2, ISOC1, ITGAX, ITPKA,
JAK3, KCNB1, KCTD13, KCTD17, KDM7A, KIF21B, KIF5C, KIR2DL1, KLHL28, KPTN, KRT19P2, KRT33B, KRT38, KSR1, LARS2, LENEP, LETM1, LILRA3, LIN37, LINC00574, LINC00597, LOC100272228, LOC729164, LOC92249, LPIN1,
LRRC3, LUC7L2, LYZL6, MAP2K5, MAPK8IP1, MAPKAPK2, MBD4, MC2R, MFN1, MMP27, MRPL2, MSI1, MTHFD2L, MTHFSD, MTMR14, MTOR, MYCL, MZF1, NELFA, NENF, NGDN, NPAP1, NUMA1, NXPH4, OPCML,
OPRL1, OR7A5, OR7C2, OR7E156P, OR7E19P, OSM, PADI1, PCDHA5, PDE6A, PDE7B, PDLIM5, PDX1, PHACTR1, PHAF1, PKIG, PNMA3, POFUT2, POLR3E, POLRMT, PPIA, PPIG, PPP6R2, PRKAG2, PRKG2, PRX,
PSG11, PSMF1, PTGDR2, QTRT2, RABEP2, RABL6, RACK1, RALA, RAP1GAP, RBM28, RGSL1, RING1, RNF123, RNF126, RNPS1, ROBO3, ROR2, RPL13, RPL18, RPL19, RPL23A, RPL24, RPL30, RPL32, RPL41,
RPL7A, RPL9, RPS10, RPS12, RPS18, RPS2P45, RPS4X, RREB1, RRP9, RSU1, SDK2, SEPTIN2, SETD6, SIGLEC7, SIGLEC8, SIK2, SIM2, SIRPB1, SLC22A17, SLC25A10, SLC25A22, SLC26A1, SLC26A2, SLC39A1, SLC6A9,
SMR3B, SPP1, SSX3, STEEP1, STOML1, STXBP5L, SYT12, TAF6L, TAF9B, TAOK3, TBX5, TCP11, TEC, THOC6, TMEM161A, TMEM184C, TMEM33, TPT1, TRAPPC3, TRPV5, TSR2, TTC21B, TTLL5, TUBB6, TUBBP5,
UFSP2, VAV1, VPS35L, VPS37C, VPS72, WDR70, WIZ, WNT6, WWOX, XAB2, XPNPEP2, YBX3, YLPM1, ZBP1, ZBTB5, ZC3H3, ZCWPW1, ZKSCAN5, ZMYM1, ZNF205-AS1, ZNF324B, ZNF408, ZNF446, ZNF550, ZNF771

Down-regulated or lower (300):
PGAM1, PIK3C2G, UTP3, EMC2, LCP1, GALR1, H2BC9, GLB1, OTUD4, GRK4, FICD, FIRRM, NEK3, FRY, GPR85, PYGO1, NPPB, WSB2, SEPTIN11, TNFRSF4, PRRG1, UBP1, SYNDIG1, MTO1, ASPA,
CD48, EIF3F, PIH1D1, ZNF257, PRRG2, EGF, CD4, ASPHD1, EN2, ZNF174, ACTB, TPT1P8, CMPK1, MTMR9, GRM1, MGC13053, TPM1, TMEM242, DCAF10, USP53, NOS3, SLC41A3, BAG1, CRELD2, B3GALNT1,
KRIT1, LOC51145, CYP2C19, NDRG4, UBE2D3, PEAK1, CACNA1A, VPS53, TDRD3, ARFGEF1, LOC157627, PPY2P, PPP1R8, AIMP1, ZBTB18, C11orf58, UBR5, ZNF214, RB1CC1, ITM2B, ANKRD1, SHOX, PURG, MRPL13, XRCC4,
HNRNPDL, DCLK1, GMEB2, IFNA5, TOGARAM1, CFL1, VSIG10, RAB1A, NOL8, TRO, MRPS2, PRORP, HGC6.3, PITX3, HDLBP, PLEK, MORC1, MLNR, IFIT1, KCNC3, MGAT5, MNAT1, MEF2D, RPL39, ZNF623,
FOXRED2, FAM66D, KIF26B, LSM3, CLOCK, KLK14, CYP2R1, FUBP1, SSR4, IFIT2, EPM2A, IFT52, MCF2L2, MAP3K5, DYNC2LI1, DMC1, RALGAPA1, CAAP1, GOSR2, NLE1, PRKD1, THAP9, ATP7B, CELA2A, VDAC1,
SLC25A13, MAGEB3, POLA1, ZC3HAV1, FAT2, HIPK2, COQ8B, RGS13, PART1, ENTPD4, OVOL2, EXOSC2, UGDH, SCYL3, MISP, TUSC3, LINC01963, ECHDC3, PLEKHH3, CYTL1, COLEC10, RAD54B, ACHE, PIK3C3, CHRNA2,
SEMA3B, MORF4L1, MRPS16, SPCS3, KNL1, CCDC87, MTSS1, HUS1, FN1, CTRL, STX11, UBE2V2, ST3GAL2, TSC1, DCK, RBPJL, CPM, FGF12, AP4E1, BET1L, FAM163A, SKA1, PDCD4, C12orf43, DLEU1,
G3BP1, CACNA1G, ATP1B4, CDY1, CAVIN3, NAGK, SPO11, YWHAH, RER1, BCL2, ETV7, PAPPA, DLG2, CFAP46, MROH9, SLAMF7, FAM168B, WSB1, THEM6, ANK2, BEST2, SEMA6A, APOE, WDFY3, ERN2,
NR3C2, NECTIN1, DRC8, CTSC, AVL9, IAPP, VPS39, CELF3, ZNF780B, RORB, RLN2, EFCC1, OGFRL1, PIGA, PRIM2, PIK3IP1, SLC9A2, IL15, FNBP1, INO80D, NRAS, SRSF10, PPP2R3B, RAB17, GTF2E2,
BCKDHB, PITPNB, TOP3B, MOBP, ATP6V0A4, APPBP2, PARD6B, GPATCH2L, KIF24, RNF138, CYB561, PSMA1, PARP8, AZIN1, CGGBP1, PDCD2, IRAK1, LARP1, EWSR1, TALDO1, PIN1P1, PBRM1, ADRA1B, CALM1, PTPRS,
ALG5, AGL, LOC100294145, ARL1, IKZF5, MAP3K7, STX17, DECR1, SOCS1, KLHL22, SCNN1A, EIF3A, FSTL3, MAIP1, MMP24, IFNA1, PGAM2, ADI1, FOXP3, YIPF4, RNF170, ZNF264, SEMA6B, MIA2, UBE2N,
PSMD5, BLTP2, RBMY2FP, SALL2, HTR1A, FUT2, PML, PDS5B, ARMCX4, FAM13C, HTR7, HACD3, E2F1, SLC10A3, GNL3L, ZRSR2, ARCN1, POLH, EIF5, MKLN1, CALM2, NBN, MAP3K10, PALS2, RFNG
